Gene list: Bifurcating Trajectories Mutual Antagonism GSE70711 2
Species: Mus musculus
Database: Enrichr library RNAseq Automatic GEO Signatures Mouse
Study: GSE70711
Set type: genes differentially expressed between conditions of a GEO RNA-seq study

Up-regulated or higher (250):
Glipr1, Ufc1, Prdx6, Pdcl, Lars1, Pck2, Rdh11, Gdpd1, S100a10, Adam19, Ddb1, Hax1, Eif2b5, Rps21, Park7, Slc16a10, Tlr7, Fdps, Oasl1, Esyt1, Nqo1, Ppp1ccb, Slc7a3, Rps11, Ndufa6,
Pkm, H2-T22, Cd52, Gars1, Irgm1, Uba52rt, Trip10, Tmem254, Tapbp, Tspan31, Rps26, Arl6ip5, Acadvl, Gnpnat1, Rdx, Sub1, Rpl4, Rps6, Prkaa2, Rpl8, Ddi2, Psmc3, Tmem176b, Ptma, Nfkbia,
Rplp0, Mthfd2, Eif3b, Rplp1, Abcb1a, Gm9625, Ccnd2, Gm10443, Scd2, Ppa1, Rpl7, Gm15500, Slc30a4, Rps25, D16Ertd472e, Eef1g, Rps9, Jtb, Rpl36a, Irf2bpl, Mpc1, Got2, Pde8a, Got1, Cyba,
Tars1, Nop53, Psph, H2-T11-ps, Spata13, Psap, Itm2a, Rps7, Psmd8, Gm26620, Ccdc126, Pgk1, Rps14, Clic4, Anxa7, Mt1, Gm10288, Samm50, Hmgcr, Sptssa, Smim3, Tmem176a, Sars1, Gm527, Psme2,
Gm10052, Aldh18a1, Rps12-ps3, Rps3, Rpl9, Rps19, Sap18b, Gm20716, Mtdh, Phgdh, Rpl26, Sqstm1, Klhl9, Atp5f1e, RP24-545I11.1, Rps18, Eif4a-ps4, Tmed7, Nars1, Bmi1, Bhlhe41, Gm12338, Aph1a, Nme2, Rpl13a,
Tnfrsf13b, Rtraf, Cox7b, Oat, Atp5mk, Eef1a1, Rpl24, Gm7332, Ide, Cytip, Txnrd1, Rps27a, Rps24, Eef1b2, Aco1, Psmb1, Impdh2-ps, GM11518, Hnf1b, Ogfr, GM43796, Cryl1, Tubb2b, Ccr10, Sdc4,
Rpl37rt, Pcbp1, Gm12751, Rps16-ps2, Acadl, Fads1, Fgl2, Gm5075, Rpl9-ps7, Capg, Smox, Tmcc3, Ghitm, Myl12a, Rps4x, Rps3a1, Rpl6, Hsd17b4, Phf10, Gm8325, Yipf4, Slfn2, Rpl28-ps1, Kars1, Rpl19,
Frmd6, Eif1, Elovl5, Sem1, Pgrmc1, Rpl23, Rpl13, Canx, Gm19680, Gm10177, Asns, Pip4p2, Gm13835, Rtp4, Lgals9, Serp1, Chchd3, Rnaset2b, Rpl3, Cars1, Dr1, Rpl36a-ps2, Eif3f, Vcp, Drap1,
Pdcd5-ps, Skp1, Ass1, Npc2, Gpr65, Rpl34, Tspan6, Gpx4, Rps13-ps2, Rilpl2, Ndufb5, Cpd, P2rx3, Ptpn9, Hint1, P2ry10, Gm4332, Rpl14, Xpot, Psmc1, Rack1, Pml, Hacd3, Rpl35rt, Gm10175,
Gabarapl1, Lap3, Pim2, Atp5pb, Rpl32, Chmp4b, Arsb, Gpt2, Ccrl2, Cpox, Rpl35a, Rpl17, Tmx1, Rps8, Ube2m, Gm10275, Gm7536, Shisa5, Cd36, Rpl7a, Uqcrb, Commd3, Rpl23a, B4galt1, Rps6-ps4

Down-regulated or lower (250):
Gm2316, H1f5, Styk1, Unc5c, S1pr2, Dlg5, Kmt2a, Gm43941, Acrv1, Epha7, Cecr2, Ly6g6c, Gm43540, Vmn2r96, Gm13343, Kctd4, Reg2, Vmn1r61, Cfap251, Zfp979, Drd3, Gm37515, Gm14903, Adgra1, Samd7,
Gm15185, G530012D18Rik, Dlx6, Gm17132, Cfap44, Btc, GM10038, GM10800, Mlip, Cntnap5a, H2bc7, Ceacam18, GM10801, Fyco1, Bpifc, Cd34, GM10719, Gm13570, GM11011, Rdh1, Gm15971, Pde6h, H1f4, Akap5, Ctsq,
Sh3rf3, Snhg11, Ctxnd1, Gm21769, B130006D01Rik, Fhl1, Gm18988, Psmb11, Adamts2, GM21798, Htr3b, Gm15823, Ces2b, Mtrnr2l7, Ccdc175, Sema6a, Pcp2, Lrrc74b, Onecut3, H1f3, GM10721, Rev3l, Dcbld2, Gm12439, Kl,
Ca10, Gm42669, Cfap45, Gm10295, Saa3, Tmem72, 2510009E07Rik, Thsd4, Eif2s3y, B3galt2, Rimbp2, Kdm5d, Adh6b, Btbd16, Trpc7, Stx1b, Wdr49, Gm29657, Esp6, Gm18501, Tspan18, Sorbs2, Gm26528, F830016B08Rik, Gm28539,
Gm14869, 2610005L07Rik, Slc9b2, Vmn2r88, Nova1, Lsamp, GM10717, Havcr1, Baz2b, Gm18558, Pdzd2, Gcnt3, Lrfn5, Sftpc, Rpap3-ps2, Gm42927, Lpp, Gm11805, Serpinb8, Clvs1, Olr1, Gpr173, Ctf2, Igsf11, Scn11a,
Pitpnc1, Gm18791, Slc26a3, H2bc13, Rhox4g, Col6a6, Gm3755, Mmp12, GM9817, Rgs9, Iqsec3, RP24-235C16.2, Sema5b, Gfpt2, Gm16523, Gm10134, GM21962, Samd13, Insyn2b, Tctn1, Gm2810, Gm16487, Or11a6-ps1, Dclk1, Gm15807,
Gm11969, RP24-462N24.2, Lrrc18, Mkx, GM21961, Sox1, Neurod2, RP23-430L2.2, Gm28465, Ell3, Nav2, Rassf6, Ebf3, Zbtb20, GM10718, Lhfpl4, Slc26a9, Gm34727, Arhgef40, Phactr1, Adcyap1r1, Gm18829, Cpne5, Bmal2, Dennd2a,
Lrrc10b, Rhbdl2, Gm18422, Uncx, St6gal2, Agbl2, H2bc14, GM17571, Gm18553, Gja5, Gm42857, Gm28466, RP23-79K4.4, Ly6h, Rspo1, Prss55, Kcnip1, Epb42, Klhl32, Ccdc63, Angptl1, Rab9b, Rab3c, Dcdc5, Gm17131,
Gm11719, Dlx1, Vit, Zfp457, Kcna2, Gm4779, Tmem47, Shroom3, St6galnac5, Gm18301, AC168977.2, Gm9877, Bcl6, Anxa2, 4930526A20Rik, Mdga2, Clec1a, Npy1r, Bptf, Cer1, Hmga2, Rsph4a, Maf, Ppp1r9a, Gm13535,
Snap25, Ddx3y, Nkx2-9, Ehf, Mfap4, Gsdmcl-ps, Prkn, Gcsam, Xkrx, Cd200r3, E030030I06Rik, Prss3b, Mafb, Msh4, Cpa6, Nr2f2, Ica1l, Gm12363, Cdh20, Gm44833, Gm11935, Gm20696, Adamts9, GM10025, Zfp37
